Organism: Homo sapiens
Source: Enrichr library Drug Perturbations from GEO
Set type: genes differentially expressed after treatment with a drug or compound
Resource: http://www.ncbi.nlm.nih.gov/geo/

Up-regulated or higher (351):
CATSPERZ, LAMB3, ADGRL4, CDK15, LIPG, IGFBP3, ALDOAP2, CARD8-AS1, GPR52, EPHX4, AIM2, KRTAP2-3, ENPP7, HYOU1, PRPH, KIAA1549L, MT1H, VPS37A, PCNX3, DUSP5, SLC30A1, HERPUD1, HSPA5, BMP2, PRKG2,
SERPINB2, CFAP276, IL24, OR51B6, LINC00330, LOC400748, PSG2, MT1X, ZNF165, LINC01119, ATCAY, GAL, LAIR2, ANXA3, ZNF682, ULK1, PLOD2, TMEM117, LYPD3, L1CAM, SMCO4, ANTXR2, CD59, LRRC8C, GCLM,
UAP1, DNAJB11, CD3D, GTF2H2, SNORA71B, RRAGD, ELOVL7, KLLN, IFNA13, PLAU, MANF, KCNS3, NCEH1, TPSD1, TSNAXIP1, LOC100131015, TMEM108-AS1, MICU3, SH2D2A, ZNF687, LINC00622, MT1F, FRS3, ZNF295-AS1, CTSO,
NRCAM, ADM, OSTM1, LBX2-AS1, CD1B, TMEM158, MYL9, SPMAP2, ADAMTS1, GCNA, CRYGS, PPM1M, ITPKC, SIRPD, BIN2, NEK7, MT1E, FRMPD3, HEATR4, P2RX4, NAV2-AS4, LOC550113, MMP1, KRTAP4-12, SGK3,
MT1M, ZEB1-AS1, IFNK, FAM219A, LCN2, SLC26A8, ZNF22-AS1, PLAUR, GNAI2, ERP27, BPIFA4P, P2RX5, ADAMTS6, CSF3, C21ORF116, GPRC5A, CCL25, LINC00520, TSACC, CARNS1, MAP2K1, GSN-AS1, FOXD1, GPRASP1, LCP1,
LOC202025, NMRAL2P, SEC11C, DNAJB9, IL1B, PCOLCE, PEBP4, NPTX1, IFNE, LOC100505584, LOC100507390, EDN1, FST, REM2, C1orf105, PLCB4, PLAT, KRABD4, FERD3L, BCL2A1, CCN2, MAMLD1, AGAP2-AS1, MT1HL1, DAW1,
SPCS2, KCNMB1, FAM177A1, RRH, TKTL1, CXCL8, KCNK6, TGM3, LOC100505478, CCDC38, SNORD89, LONRF3, RFTN1, GJA1, HCN3, PAMR1, SEMA4G, GPAT3, KCNIP2-AS1, TMT1B, SELP, DUSP4, CCR7, C1orf210, LOC101927770,
NAV2-IT1, CSMD2-AS1, LOC151484, NEURL3, MT2A, PTPRZ1, SCNN1D, CXCL3, PFKFB3, IL13RA2, MT4, SLC7A5P2, KRT6B, ZNF516, SH3PXD2A-AS1, CYYR1, MYL7, KIF28P, LOC100506476, AKAP12, CRELD2, KRT34, PDIA4, GLIPR1, PANTR1,
ZNF439, CXCL1, MYO10, FLNB, MGLL, KIR2DL5A, DAPL1, ASB12, CRCT1, MATN3, LOC100129603, CC2D2B, SUSD5, SPRR3, OR7E47P, PTGS2, IL27, PLAAT3, DCD, LINC01339, LINC00621, TFPI2, CCL20, HTR1A, MATN2,
PRR9, TGFA, PNLIPRP3, CRYGB, NKX1-1, NT5E, SUSD1, ADAM12, HCK, SPRR1B, DKK1, FAM110C, TMEM200A, LOC100128988, APOBEC4, FGF2, SHISA2, LOC100505805, PDIA3, TMEM79, KCNA2, GREM1, PIGL, FEV, DVL1,
CASQ2, MXD1, LOC730961, ZNF750, SLC41A2, LOC100507248, LHX3, SCG5, CCN1, KNCN, SEMA6C, SPMIP10, STIM1, FSTL3, GZMH, G0S2, CLEC1A, CXCL16, IL1R2, RSPO4, S100A7, SPRR1A, LOC100506088, KBTBD8, RBP7,
IL32, PTHLH, RBM24, CAMKV, TRIM78P, IGFL1, ANXA2P2, HS3ST2, HMOX1, NNAT, MIR155HG, LINC00921, ANXA2P1, FABP5, RGMB, TMCC3, ALDH1A3, S100P, CFAP119, ADCY4, TM6SF1, GPR15LG, AADACP1, LOC646482, LMTK3,
FLJ13744, CHRM5, AKR1C3, STEAP1, TAGLN, CCDC68, MMP10, CTSC, ZNF861P, LOC100132005, LOC101927151, LOC541473, MALL, TMC4, PRPS1L1, ZNF593, STEAP1B, PSG7, MIR22HG, CACNA1F, LOC100505562, SH2D5, PAK3, CNTN3, GJB6,
PI3, ADGRF4, LOC100422781, IFFO2, CXCL5, CCL14, ZNF283, HHIP, ADRB2, SLPI, KRTDAP, FOSL1, LOC101929550, S1PR1, CECR7, WDR93, LRRC25, THBD, TIGD3, COXFA4L3, RASD2, GPATCH3, CHSY3, LURAP1L, TPRXL,
SNX10

Down-regulated or lower (249):
ZNF528, H2AC6, SERHL2, ZNF816, CCL7, LHX5, H2AC11, SMIM19, LMNB1, PTMA, OVOS2P, MIF-AS1, KLRC1, CENPH, FAM229B, NNMT, LOC100996263, PGK2, LOC283861, KRT33A, IMPA2, H2BC12, NOL12, CFAP263, FBXO16,
TMEM205, HSD17B8, KIF18A, PACSIN1, PDCD4, MDK, DGKI, HNRNPF, PSMB9, RASEF, TP53TG1, OMA1, ZNF431, RPL7AP9, NUPR1, TMEM101, ADGRD2, LOC100132874, OPHN1, LOC100507516, H2BC6, LOC100287497, ABHD14A, BNIP3L, ZNF702P,
TRPM5, PRTFDC1, RSPH10B2, FAM110D, XRCC2, PDGFA, LOC100508591, RHCG, TXN, MSANTD1, DRC7, CXCL10, NME5, PODNL1, PJVK, LOC100507375, BRME1, PSMB8-AS1, DBIL5P, LOC100129550, IK, TRIM17, KLHL13, ETAA1, TMEFF2,
LITATS1, LOC642776, GALNT8, ENTPD3-AS1, CCDC43, FRG1BP, PLPP2, PP12613, CD70, KIF20A, PTMAP5, LOC101928401, NDUFA13, OSCP1, LINC00028, LGR6, H19, CFHR1, OAS1, IFITM1, PLEKHN1, PAGE5, HMMR, LOC100272216, RASSF10,
MX1, NUDT16L1, LOC101927272, WTIP, MYH3, IFIT1, COX5B, IAH1, LINC00515, UBE2L6, CHD8, SYNE3, CMPK2, IFI44L, LOC101929719, PROP1, SPDYA, ID3, PRINS, CCDC154, SESN1, RPS27L, SCT, LOC653739, SPMIP4,
AKR7A2, WASIR1, BATF2, ZNF571, CCNA2, PSRC1, ZNF646, LOC100288911, KIF15, LMNB2, SAMD9, CKAP2, HERC5, MAGEA9B, ATAD3B, H2BC4, LOC441242, PRELID3B, FGF7, NUDT6, JSRP1, PIMREG, D2HGDH, ENTPD6, SCD5,
C12orf60, FKSG49, SNX15, LOC100506201, PRLH, ZNF490, NUCKS1, PPL, GAL3ST4, TLR3, NAA38, MRPL52, NCAPD2, LOC100509558, SYT14, PXMP2, CXCL11, LOC100287411, NYAP2, LOC100505937, LSM7, IRX1, WDR43, GNG11, EIF3C,
SLC13A2, IFI44, H2BC5, ZBTB8A, DUX4L7, GAS1, USHBP1, LOC100505880, TOP2A, CD1D, LOC100289049, H2BC7, CENPM, CDKN3, ECI1, SPA17, LOC100510697, ANP32E, TRIM22, ZNF835, MTFR1L, LOC100505497, LOC101929154, IRF7, RPS11,
ZNF517, CDKN2C, MEFV, MALAT1, LOC100996425, DRC10, GRINA, ZNF514, ZBED5-AS1, NEK2, NR3C1, ENDOG, UQCC3, MT-ND6, UCN2, BST2, ACOT2, CDC20, MRPL23, TPRG1, IFIT3, LOC101928304, COLCA1, MRPL44, SERPINB3,
SLC1A3, CAVIN2, RPL38, NEBL, ARNT2, DSCR8, H2BC12L, C7orf57, NDUFC2, GBP1, LRRTM2, ATOSA, PCBP4, SETP4, ACKR4, GIMAP2, TMEM256, NR5A1, PHACTR3, LINC00623, LOC100510500, LOC100289333, IFI35, CTBP1-DT

Set: CADMIUM 23973 human GSE9951 sample 3405
Study: GSE9951
